Doxorubicin-0.65 mg/kg in Saline-Rat-Bone marrow-0.25d
Rattus norvegicus, Enrichr library DrugMatrix

Set type: genes differentially expressed in rat or human cells and tissues after a compound
Resource: https://ntp.niehs.nih.gov/drugmatrix/

Up-regulated or higher (314):
Acaa2, Acta1, Actr10, Acyp1, Aldh3a2, Alox15, Alox5ap, Amfr, Ankrd10, Ankrd13c, Anp32a, Anp32e, Anxa1, Ap1s2, Arf4, Arhgap11a, Arhgap27, Arhgdib, Arl2bp, Arl8b, Arrb2, Atp1b3, Atp2b1, Atp5f1c, Atp5mf,
Atp5po, Atp6ap2, Atp6v1a, Atp6v1f, Aurkb, B3GNT1, Bcas2, Bri3, Bst1, Btg2, C18h18orf54, C1qc, C5ar1, Ca2, Calm2, Capn7, Carhsp1, Cblb, Cbx5, Ccl6, Ccna2, Ccni, Ccz1, Cd1d1, Cd37,
Cd44, Cd48, Cd63, Cd74, Cdc42, Cdc42ep3, Cdc50a, Cdca4, Cdk1, Cdk19, Cdkn2c, Cdkn3, Cdr2, Ceacam1, Cenpe, Cenpt, Cept1, Cfl1, Cggbp1, Chmp5, Churc1, Cib1, Cks2, Clta, Cnp,
Commd8, Copb2, Cox5a, Coxfa4l3, Cpne3, Cr1l, Cs, Cstb, Cul3, Cxxc5, Ddx6, Dennd5a, Diaph1, Dnaja2, Dnajc8, Dnajc9, Dock8, Dohh, Dstn, Dusp7, Dync1i2, Eif2ak1, Emb, Eri1, Ethe1,
Fam117a, Farsb, Fcmr, Fech, Fmnl3, Fn3k, Fth1, Fundc1, Gabarap, Galnt2, Gbe1, Gclm, Glul, Gmfg, Gpnmb, Gpsm3, Gripap1, Gsta2, Gtf2h5, H2ax, Haus4, Hck, Hmbs, Hmga2, Hmgb2,
Hmgn1, Hnrnpf, Hnrnpk, Hp, Hrg, Hsbp1, Hspa5, Id2, Ifit1, Ifngr1, Inhbe, Itgb2, Kdelr1, Kdelr2, Klf6, Lage3, Lamp1, Lamp2, Larp4b, Lcn2, Lcp1, Ldha, Ldhal1, Lgals3, Llph-ps1,
LOC120101643, LOC120102456, LOC498277, Lrba, Lrg1, Lsm12, Lsm5, Lsp1, Lyl1, Lypla2, Lyz2, Mdh2, Memo1, Mfn2, Mgst1, Mier1, Mki67, Mrfap1, Mrpl43, Mrpl53, Mrps23, Mrps35, Msl1, Mthfd2, Myadm,
Ncapd2, Ndufb10, Ndufb11, Ndufb5, Ndufv2, Nek9, Nfe2, Cbfb, Nipsnap3a, Nme2, Nnt, Nptxr, Npy, Nudt21, Orai1, Pacc1, Papola, Parp2, Pcbp1, Pdcd6ip, Pgam1, Pgk1, Pglyrp1, Plbd1, Pnrc1,
Polr2f, Polr2g, Pon2, Ppfibp1, Ppm1a, Ppp1cb, Prdx2, Prg2, Prpf39, Prr13, Psat1, Psenen, Psma4, Psma6, Psme2, Ptcd3, Ptpn6, Qki, Rab21, Rab5if, Racgap1, Rack1, Ranbp9, Rbbp7, Rere,
Rhoa, Rhog, Rilpl2, Rnasek, Rnf130, Rpia, Rpl10, Rpl23, Rpl29, Rpl6, Rps10, Rps11, Rps19, Rps20, Rps5, Rps6, Rps7-ps20, Rps8, Rpsa, RT1-DMb, Rwdd4, Sdcbp, Sdf4, Sec11a, Sec11c,
Selenof, Selenoh, Selenow, Sephs2, Septin9, Serp1, Sh3bgrl3, Skap2, Slc40a1, Smim14, Snrpb, Snrpel1, Snw1, Snx3, Snx5, Son, Srgn, Srsf11, Ssr2, Stard7, Stk10, Stmn1, Sub1, Sypl1, Tacc3,
Tacr1, Tagln2, Taldo1, Tfrc, Tmcc2, Tmed9, Tmod3, Tnfsf13, Tomm22, Top1, Tpt1, Tram1, Trappc1, Trappc13, Tsc22d4, Tspan3, Tuba1b, Tubb5, Txn1, Txnip, Uba2, Ube2b, Ube2j2, Ubl3, Ugp2,
Uqcrh, Urod, Usp1, Vdac3, Vim, Vps51, Ybx3, Yipf4, Yipf5, Zc3h15-ps3, Zfand6, Zfp36l2, Zfp638, Zmat2

Down-regulated or lower (286):
Dnase1l3, Adra1b, Raly, Usf2, Bnip3l, Atp6v1c1, Unc119, Mybl2, Kcna2, Rgr, Rapsn, Npm1, Mat2b, Tbca, Hectd1, Vdac2, Stt3b, Ypel3, Ctdsp1, Daam1, Erp29, Cxcl12, Gda, Mpp1, Dot1l,
Rpl21, Kcnn4, Adora3, Ppp3r1, Polr2i, Ppa1, Eef1b2, Selenop, Cnot9, Cyp1b1, Ap2m1, Psmd13, Igfbp5, Stk38, Setd1a, Csde1, Gss, Eif3g, Limd2, Med20, Emc6, Rpl39, Fgl2, Slpi, Rexo2,
Khdc4, Sparc, Tgfbr1, Slc4a1, Il16, Cavin2, Rbpms2, Popdc2, Rasa3, Tpsb2, Rpl10a, F5, Mbd3, Copz1, Crebbp, Arpc1a, Col9a2, Mag, Rai14, Bap1, Zfp414, Slc6a18, Pts, Prf1, Tpm4,
Bloc1s2, Ppp1cc, LOC682398, Thada, Nedd4, Hal, Mrto4, Dapk1, Psmb3, Hand1, Git2, Psmd4, Fcna, Srsf5, Lyar, Acp5, Ypel4, Srd5a3, Slc7a9, Amigo3, Tnfsf12, Col10a1, Tfdp1, Pecr, Akr1a1,
Atp13a1, Stmp1, Odc1, Papss1, Pcna, Slc14a1, Cbln2, Cpeb4, Isca1, Brpf1, Khk, Hdac1, Tmem50a, Adra2b, Tyrobp, Orm1, Phb2, Rnf10, Pla1a, Nrbp1, Bysl, Ubqln4, Clk4, Abtb1, Rpl12,
Nlgn2, Psmc4, Fam120a, Itm2c, Trak2, Prkag1, Ptp4a3, Abcb6, Atp5mc3, Ndufa10l1, Tln1, Ptpn18, Dazap1, Nsun2, RGD1561181, Pklr, Numa1, Habp4, H1f0, Cndp1, Ints13, Tbce, Ddx27, Kifc1, Hemgn,
Cotl1, Arf5, Arl6ip5, Dus1l, Glod5, Septin5, Xpo7, Emc10, Chst10, Spcs3, Ywhag, Psmd11, Hmgb1, Samm50, Tmem14c, Lig4, Pth2r, Gadd45a, Slc66a2, Dut, Wbp2, Deaf1, LOC100912041, Cyb561a3, Ptprj,
Chd3, RGD1563521, Slc16a1, Bsg, Uso1, Tubb4b, Hspa8, Pmvk, Nsmaf, Hbs1l, Polr2c, Prph, Minpp1, Fam111a, Atg16l1, Pcsk7, Dusp2, Hipk1, Dhrs1, Hmgn3, Ubqln1, Cep85, Lig1, Ncoa3, Timm13,
Guk1, Mta2, Pabir1, Stat2, Arap1, Hnrnpm, Kansl2, Bach1, Nkg7, Ndufb8, Tmem256, Smad5, Tmpo, Usp7, Haus8, Mrps5, Akt2, Arhgap45, Ggh, S100a9, Adprs, Smco4, Actl6a, Pcyt1a, Plac8,
ARD1, Msrb1, Tusc3, Gnb1, Pttg1ip, Tmem176a, Pan3, LOC366772, Baz1b, Tnpo3, Myh9, Sms, Cnn2, Nedd8, Dennd4b, Sike1, Tollip, Kel, Ppp1ca, Kntc1, Lgals3bp, Slc7a7, Arl4a, Puf60, Csrp1,
Fermt3, Ccr5, Alad, Cops4, Eif4a1, Rsad2, Rhoc, Rrp7a, Cabin1, Abcb10, C1qa, Psmd3, Fip1l1, Syk, Lat, Map2k5, Smox, Fbxo7, Mrps12, Gtpbp2, Anapc2, Akap17a, Psme4, Tprg1l, Gtf2b,
Sae1, Arpc1b, Prpsap2, Mgat1, Pik3cd, Sert1, Gar1, Hk1, Eif2s1, Gata1, Isca2
